TFAP2C KO MOUSE GSE45941 CREEDSID GENE 1488
Mus musculus, Enrichr library TF Perturbations Followed by Expression

Study: GSE45941
Set type: genes differentially expressed after knockdown, knockout, mutation or overexpression of the named gene
Resource: http://www.ncbi.nlm.nih.gov/geo/

Up-regulated or higher (185):
Aass Abhd17c Adcy6 Adgrg6 Adgrl2 Ago1 Aif1l Alx3 Ankrd50 Antxr1 Antxr2 Atg16l2 Atg2a B3glct Bambi Bend3 Bmper Cacnb3 Calcoco2 Calr Ccdc25 Ccn2 Ccnd2 Cd24a Cdh11
Cdh2 Cdkn1c Cerk Cfc1 Chdh Chst15 Cldn5 Col2a1 Col4a2 Cpxm1 Crip1 Crispld2 Crybg3 Csrnp1 Dact1 Dancr Dkk1 Dlk1 Dlx2 Dna2 Dppa3 Dusp4 Ehhadh F2r Fam171a1
Farp1 Fat1 Fat3 Fbn2 Fbxl19 Fkbp4 Fn1 Folr1 Fos Frem1 Frem2 Fzd2 Gadd45g Gask1b Gata3 Gle1 Glis3 Gpat3 Gpsm1 Greb1l H19 Has2 Has3 Hey1 Hmga2
Hoxd9 Hsdl1 Htra1 Hunk Id2 Igf2 Igfbp3 Igfbp4 Ina Ino80 Irgm1 Irx3 Irx5 Isl1 Itgb5 Kctd10 Krt8 Ldoc1 Lefty1 Lefty2 Lgals3 Lrrn4 Lrp4 Lxn Marchf8
Mbtd1 Meis2 Mep1b Mest Mex3b Mkx Mmp9 Mpp4 Mpped2 Nap1l1 Nfkbiz Nmb Nod1 NR1I4 Nrp1 Nuak1 Id3 Pdk4 Pgm2l1 Phactr3 Phlda1 Pik3r3 Pitx2 Pkdcc Pla2g7
Plagl1 Plcd1 Pnpla7 Prickle1 Prrx2 Ptger2 Pth1r Pttg1 Pxdn Pmp22 Radil Rapgef2 Rbm46 Rbm4b Rgs5 Rimkla Rmnd1 Rnf128 Rps15a Samd9l Selenop Serinc5 Serpinh1 Sertad4 Setd1b
Sfi1 Sfmbt2 Sfrp2 Shroom4 Slc25a24 Slc27a3 Slc35b1 Slc39a7 Slc40a1 Slc4a2 Smpdl3b Snai2 Snhg7 Sox11 Spta1 Sptan1 Srgn Srrm2 Stard10 Styxl2 T Tagln Tatdn2 Tenm4 Tes
Tgfb2 Tgfbi Tm6sf1 Tmem132c Lcp1 Tsacc Tshz1 Uaca Ubd Usp54

Down-regulated or lower (225):
A2m, Accsl, Adat2, Ahcyl1, Aldh6a1, Ampd3, Ankrd35, Anxa4, Apod, Atp6v1a, B3gnt5, Bbs9, Bcap29, Bhlhe40, Bnip3, Bnipl, Btg2, Calb2, Calca, Calml4, Cbr3, Ccdc112, Ccdc160, Cd68, Cd79b,
Cdkn2a, Cdo1, Cep135, Chac1, CKMT1A, Clybl, Cmklr1, Cobl, Crybg2, Cryzl1, Ctbs, Cth, Cyp1a1, Dazl, Ddit4, Ddx4, Dmrt1, Dr1, Dynlt3, Echs1, Efhc2, Egln3, Ell3, Elovl7, Emp1,
Eno1, Ephx2, Fah, Fahd1, Fbxo17, Fgd5, Fkbp6, Fmr1nb, Focad, Fyn, G0s2, Gli1, Gli2, Gna15, Gpat2, Gpx2, Gpx7, Grtp1, H2bc4, Hal, Hck, Hebp1, Hibch, Hk2, Hnrnpf,
Hormad1, Hsf2bp, Hspb8, Ica1, Igip, Inhbb, Iqgap2, Irag2, Itm2a, Jakmip1, Kdelr3, Klf4, Klk1, Klk8, Knl1, Krcc1, Krt7, Ldha, Lipc, Lrrc2, Lrrc31, Lrrc34, Lrriq4, Ly75, M1ap,
Macrod1, Macroh2a2, Mael, Maoa, Matn3, Mcf2, Mef2b, Meg3, Mpzl2, Mrs2, Msl3, Mst1, MT2A, Myh14, Nampt, Nap1l3, Ncapg, Ndrg2, Nedd1, Nefl, Nefm, Neurod1, Niban1, Nkx6-3, Nqo1,
Nt5dc1, Nuak2, Nubpl, Nudt12, Nupr1, Nxf3, Nxt2, Ocln, Patl2, Pcsk1, Pdcl2, Pde8a, Pde9a, Pfkp, Ggt1, Pgk1, Pgm1, Phgdh, Phkb, Phlda2, Pi4k2b, Pir, Piwil2, Pla2g12a, Plaat3,
Plekhb1, Plod2, Pltp, Pnma2, Pnma5, Pof1b, Prelid2, Prkaa2, Prps1, Prps2, Psma8, Psph, Qprt, Rab18, Rab29, Rab33a, Rap1gap2, Rasgrp2, Rdh11, Rec114, Retreg1, Rhbdd1, Rhov, Rlf, Rrm2b,
Rwdd2a, Spic, Sfxn3, Sgk3, Sh3bgrl, Siah2, Slc25a31, Slc47a1, Slc67a1, Slco4a1, Smarca1, Smarcd3, Sohlh2, Sowahb, Spryd7, St8sia1, St8sia6, Stard4, Stc2, Steap1, Stk31, Stmn2, Stmn3, Suclg2, Syce1,
Sycp3, Tagln2, Tcfl5, Tex11, Tex14, Tiparp, Tmem205, Tnfsf13, Tpi1, Trib3, Trim63, Tstd3, Ttc21b, Ttc29, Tubb2b, Txnip, Ufsp2, Ulbp1, Upp1, URAHP, Ushbp1, Vps35, Wdr35, Wfdc2, ZNRD1ASP
